mL347
Homo sapiens, Enrichr library Proteomics Drug Atlas 2023

Set type: proteins whose abundance changes after treatment with a compound
Resource: https://www.nature.com/articles/s41587-022-01539-0

Up-regulated or higher (145):
ABHD15, ABHD2, AGA, AHR, ALK, ANKH, APOB, APOE, ARG2, ATE1, BCL2L12, BRD9, BRF2, BTBD7, C1QTNF3, C4BPA, CA3, CCDC158, CD55, CLASP1, CMPK2, CNTNAP3, COL18A1, COL1A2, COQ8A,
CORO1A, CPN1, CTDSP1, CYBA, CYP24A1, DHRS13, DOCK4, DST, DUSP4, DUSP6, E2F8, ECM1, ELL3, ETV6, EXT1, F13A1, F2, F5, FAN1, FBP2, FBXO31, FCHO1, FGFR4, FN1, FOSB,
FOXC1, FUT1, GALNT10, GLT8D1, GLT8D2, GSTM5, H3-3A, HBA1, HIPK3, HS3ST1, HSPG2, HYAL2, INPP5E, INPP5J, IQCJ-SCHIP1, IRX4, KCTD12, KDM6B, KMT5B, LPIN1, LRFN4, LTN1, LZTS1, MAT1A, METRN,
MFGE8, MMACHC, MON1A, MRC2, MT1F, MYH3, MYH7, MYL3, MYO18B, NADK, NKD2, NOP16, NR4A1, NR4A2, NUCKS1, NUDT18, OBSL1, PAH, PBLD, PDE7A, PLEKHB2, PLPP3, PPP1R35, PREX1, PRKCH,
PROSER3, PYGM, RAB40C, RABEP2, REEP1, RGN, RNF149, S100A5, SAYSD1, SERAC1, SLC16A10, SLC19A2, SLC1A1, SLC25A16, SLC31A1, SLC41A3, SLC4A11, SNX19, SQSTM1, STARD4, STN1, TACSTD2, TIMM22, TINAGL1, TM7SF3,
TMEM260, TMEM63A, TMOD2, TNNI2, TRIB1, TROAP, TSPAN3, TSPAN33, TULP4, UPP1, UVRAG, VTN, ZBTB25, ZBTB39, ZFP36, ZNF219, ZNF337, ZNF33A, ZNF791, ZSCAN25

Down-regulated or lower (147):
- MIEN1 (migration and invasion enhancer 1)
- DCTN2 (dynactin subunit 2)
- ID1 (inhibitor of DNA binding 1)
- UNKL (unk like zinc finger)
- KIAA0232 (KIAA0232)
- SMAD3 (SMAD family member 3)
- ZNF200 (zinc finger protein 200)
- CARD19 (caspase recruitment domain family member 19)
- ADGRF1 (adhesion G protein-coupled receptor F1)
- HDDC3 (HD domain containing 3)
- SMPD2 (sphingomyelin phosphodiesterase 2)
- CRIM1 (cysteine rich transmembrane BMP regulator 1)
- ABLIM2 (actin binding LIM protein family member 2)
- SAMD12 (sterile alpha motif domain containing 12)
- ABHD18 (abhydrolase domain containing 18)
- CCS (copper chaperone for superoxide dismutase)
- SNPH (syntaphilin)
- TRAF3 (TNF receptor associated factor 3)
- CCN1 (cellular communication network factor 1)
- SPRED1 (sprouty related EVH1 domain containing 1)
- PEX5 (peroxisomal biogenesis factor 5)
- NMU (neuromedin U)
- BAIAP2 (BAR/IMD domain containing adaptor protein 2)
- GDA (guanine deaminase)
- PROS1 (protein S)
- EPS15 (epidermal growth factor receptor pathway substrate 15)
- GDF15 (growth differentiation factor 15)
- EPS8L1 (EPS8 signaling adaptor L1)
- MT2A (metallothionein 2A)
- TNNI3K (TNNI3 interacting kinase)
- S100A10 (S100 calcium binding protein A10)
- PPP1R14C (protein phosphatase 1 regulatory inhibitor subunit 14C)
- PER2 (period circadian regulator 2)
- BTBD10 (BTB domain containing 10)
- RNF115 (ring finger protein 115)
- NUDT14 (nudix hydrolase 14)
- UBN1 (ubinuclein 1)
- ALDH1A1 (aldehyde dehydrogenase 1 family member A1)
- AMOT (angiomotin)
- CD58 (CD58 molecule)
- SHB (SH2 domain containing adaptor protein B)
- EPB41L1 (erythrocyte membrane protein band 4.1 like 1)
- SLC3A2 (solute carrier family 3 member 2)
- E2F7 (E2F transcription factor 7)
- OCLN (occludin)
- ANKRD36 (ankyrin repeat domain 36)
- RMI2 (RecQ mediated genome instability 2)
- NHSL1 (NHS like 1)
- TNFAIP1 (TNF alpha induced protein 1)
- PTMS (parathymosin)
- CECR2 (CECR2 histone acetyl-lysine reader)
- XYLT2 (xylosyltransferase 2)
- NES (nestin)
- IRAK2 (interleukin 1 receptor associated kinase 2)
- CDK2AP1 (cyclin dependent kinase 2 associated protein 1)
- TLL2 (tolloid like 2)
- KDM8 (lysine demethylase 8 (putative))
- UBE2R2 (ubiquitin conjugating enzyme E2 R2)
- DBF4 (DBF4-CDC7 kinase regulatory subunit)
- SNAPIN (SNAP associated protein)
- SLC2A3 (solute carrier family 2 member 3)
- CALU (calumenin)
- CCDC9B (coiled-coil domain containing 9B)
- VSIR (V-set immunoregulatory receptor)
- SIX5 (SIX homeobox 5)
- HFE (homeostatic iron regulator)
- ARHGEF40 (Rho guanine nucleotide exchange factor 40)
- FLCN (folliculin)
- UBE2L6 (ubiquitin conjugating enzyme E2 L6)
- CST6 (cystatin E/M)
- HPCAL1 (hippocalcin like 1)
- COMMD5 (COMM domain containing 5)
- COMMD9 (COMM domain containing 9)
- CYLD (CYLD lysine 63 deubiquitinase)
- BCAR3 (BCAR3 adaptor protein, NSP family member)
- ALG13 (ALG13 UDP-N-acetylglucosaminyltransferase subunit)
- VASN (vasorin)
- IGFBP5 (insulin like growth factor binding protein 5)
- PIP5K1A (phosphatidylinositol-4-phosphate 5-kinase type 1 alpha)
- GTF2IRD1 (GTF2I repeat domain containing 1)
- FKBPL (FKBP prolyl isomerase like)
- ALDH1A3 (aldehyde dehydrogenase 1 family member A3)
- IQSEC2 (IQ motif and Sec7 domain ArfGEF 2)
- VAV1 (vav guanine nucleotide exchange factor 1)
- ADARB1 (adenosine deaminase RNA specific B1)
- VAMP8 (vesicle associated membrane protein 8)
- DOCK3 (dedicator of cytokinesis 3)
- ZFP62 (ZFP62 zinc finger protein)
- DEAF1 (DEAF1 transcription factor)
- SERPINE1 (serpin family E member 1)
- RBPJL (recombination signal binding protein for immunoglobulin kappa J region like)
- SEMA3F (semaphorin 3F)
- MED30 (mediator complex subunit 30)
- SOD1 (superoxide dismutase 1)
- SRXN1 (sulfiredoxin 1)
- GLCCI1 (glucocorticoid induced 1)
- NFYB (nuclear transcription factor Y subunit beta)
- ITGA7 (integrin subunit alpha 7)
- IQCB1 (IQ motif containing B1)
- CCDC150 (coiled-coil domain containing 150)
- HNRNPK (heterogeneous nuclear ribonucleoprotein K)
- AXL (AXL receptor tyrosine kinase)
- SULF2 (sulfatase 2)
- DNAJC24 (DnaJ heat shock protein family (Hsp40) member C24)
- PPFIBP1 (PPFIB scaffold protein 1)
- EFCAB14 (EF-hand calcium binding domain 14)
- EPHA4 (EPH receptor A4)
- TBC1D25 (TBC1 domain family member 25)
- SIAH2 (siah E3 ubiquitin protein ligase 2)
- PRR36 (proline rich 36)
- TRIM15 (tripartite motif containing 15)
- HOXA10 (homeobox A10)
- TPM1 (tropomyosin 1)
- MSLN (mesothelin)
- MINDY2 (MINDY lysine 48 deubiquitinase 2)
- HERPUD1 (homocysteine inducible ER protein with ubiquitin like domain 1)
- ANTXR2 (ANTXR cell adhesion molecule 2)
- GPC1 (glypican 1)
- PTK2B (protein tyrosine kinase 2 beta)
- MEAK7 (MTOR associated protein MEAK7)
- UBAP1 (ubiquitin associated protein 1)
- ZNF174 (zinc finger protein 174)
- RAET1G (retinoic acid early transcript 1G)
- ZNF566 (zinc finger protein 566)
- ALPK3 (alpha kinase 3)
- CCDC9 (coiled-coil domain containing 9)
- FBXO41 (F-box protein 41)
- KIAA0513 (KIAA0513)
- GAS6 (growth arrest specific 6)
- BLOC1S5 (biogenesis of lysosomal organelles complex 1 subunit 5)
- RHOBTB3 (Rho related BTB domain containing 3)
- SLX4 (SLX4 structure-specific endonuclease subunit)
- TP73 (tumor protein p73)
- STK17B (serine/threonine kinase 17b)
- CDC42EP3 (CDC42 effector protein 3)
- NCOA1 (nuclear receptor coactivator 1)
- RRM2B (ribonucleotide reductase regulatory TP53 inducible subunit M2B)
- MOCS1 (molybdenum cofactor synthesis 1)
- ZNF483 (zinc finger protein 483)
- MYO15A (myosin XVA)
- SUMO2 (small ubiquitin like modifier 2)
- OSTF1 (osteoclast stimulating factor 1)
- CCHCR1 (coiled-coil alpha-helical rod protein 1)
- PLA2G6 (phospholipase A2 group VI)
- UROS (uroporphyrinogen III synthase)
- TOB2 (transducer of ERBB2, 2)
- SYNPO (synaptopodin)
